# CPC008 HEPG2 6H-trichostatin a-10.0

Organism: Homo sapiens
Source: Enrichr library LINCS L1000 Chem Pert
Set type: genes differentially expressed after treatment with a drug or compound
Resource: https://clue.io/

Up-regulated or higher (123):
- PLS1 (plastin 1)
- EPHA3 (EPH receptor A3)
- CCNA1 (cyclin A1)
- NR4A2 (nuclear receptor subfamily 4 group A member 2)
- CPOX (coproporphyrinogen oxidase)
- HTR5A (5-hydroxytryptamine receptor 5A)
- ZNF593 (zinc finger protein 593)
- CA4 (carbonic anhydrase 4)
- NR0B2 (nuclear receptor subfamily 0 group B member 2)
- APOE (apolipoprotein E)
- DLGAP1 (DLG associated protein 1)
- ZNF783 (zinc finger protein 783)
- PTMA (prothymosin alpha)
- CDC5L (cell division cycle 5 like)
- IL17RC (interleukin 17 receptor C)
- ACAT2 (acetyl-CoA acetyltransferase 2)
- MELK (maternal embryonic leucine zipper kinase)
- PTK2B (protein tyrosine kinase 2 beta)
- WWC2 (WW and C2 domain containing 2)
- FUT1 (fucosyltransferase 1 (H blood group))
- CALCRL (calcitonin receptor like receptor)
- FRS2 (fibroblast growth factor receptor substrate 2)
- DDX42 (DEAD-box helicase 42)
- CYP51A1 (cytochrome P450 family 51 subfamily A member 1)
- ELP4 (elongator acetyltransferase complex subunit 4)
- DST (dystonin)
- HADHA (hydroxyacyl-CoA dehydrogenase trifunctional multienzyme complex subunit alpha)
- BEST2 (bestrophin 2)
- FGF8 (fibroblast growth factor 8)
- GRTP1 (growth hormone regulated TBC protein 1)
- CD2BP2 (CD2 cytoplasmic tail binding protein 2)
- BZW1 (basic leucine zipper and W2 domains 1)
- ALAS1 (5'-aminolevulinate synthase 1)
- COCH (cochlin)
- APAF1 (apoptotic peptidase activating factor 1)
- KCNQ1 (potassium voltage-gated channel subfamily Q member 1)
- CLASP2 (cytoplasmic linker associated protein 2)
- CD8B (CD8 subunit beta)
- GALC (galactosylceramidase)
- ARFGAP1 (ARF GTPase activating protein 1)
- ARF3 (ARF GTPase 3)
- ALDH1B1 (aldehyde dehydrogenase 1 family member B1)
- HNRNPDL (heterogeneous nuclear ribonucleoprotein D like)
- CCNA2 (cyclin A2)
- IGHM (immunoglobulin heavy constant mu)
- TAF9B (TATA-box binding protein associated factor 9b)
- POGLUT2 (protein O-glucosyltransferase 2)
- HERC6 (HECT and RLD domain containing E3 ubiquitin protein ligase family member 6)
- BNIP3 (BCL2 interacting protein 3)
- APBB2 (amyloid beta precursor protein binding family B member 2)
- DUSP1 (dual specificity phosphatase 1)
- SLC5A6 (solute carrier family 5 member 6)
- CAPN9 (calpain 9)
- COL18A1 (collagen type XVIII alpha 1 chain)
- SLC11A2 (solute carrier family 11 member 2)
- ANKRA2 (ankyrin repeat family A member 2)
- BCL6 (BCL6 transcription repressor)
- GHR (growth hormone receptor)
- C1orf35 (chromosome 1 open reading frame 35)
- GTF2H3 (general transcription factor IIH subunit 3)
- PSMD9 (proteasome 26S subunit, non-ATPase 9)
- ZNF451 (zinc finger protein 451)
- GRN (granulin precursor)
- CA5BP1 (carbonic anhydrase 5B pseudogene 1)
- ZNF821 (zinc finger protein 821)
- DHRS7 (dehydrogenase/reductase 7)
- ALDOB (aldolase, fructose-bisphosphate B)
- FKBP6 (FKBP prolyl isomerase family member 6 (inactive))
- LAMA3 (laminin subunit alpha 3)
- OSGIN1 (oxidative stress induced growth inhibitor 1)
- CXCL10 (C-X-C motif chemokine ligand 10)
- NR0B1 (nuclear receptor subfamily 0 group B member 1)
- DGCR8 (DGCR8 microprocessor complex subunit)
- CACNA1D (calcium voltage-gated channel subunit alpha1 D)
- BIRC2 (baculoviral IAP repeat containing 2)
- CDS2 (CDP-diacylglycerol synthase 2)
- RFC5 (replication factor C subunit 5)
- ZNF586 (zinc finger protein 586)
- CREBL2 (cAMP responsive element binding protein like 2)
- BAX (BCL2 associated X, apoptosis regulator)
- HSPH1 (heat shock protein family H (Hsp110) member 1)
- FAM182B (family with sequence similarity 182 member B)
- ZNF91 (zinc finger protein 91)
- ALOX15 (arachidonate 15-lipoxygenase)
- EIF2D (eukaryotic translation initiation factor 2D)
- C3orf36 (chromosome 3 putative open reading frame 36)
- CTSS (cathepsin S)
- CCDC144A (coiled-coil domain containing 144A)
- ANGPTL2 (angiopoietin like 2)
- VWA7 (von Willebrand factor A domain containing 7)
- CA12 (carbonic anhydrase 12)
- CAT (catalase)
- PRKCQ (protein kinase C theta)
- MAP3K4 (mitogen-activated protein kinase kinase kinase 4)
- ZNHIT2 (zinc finger HIT-type containing 2)
- CIB2 (calcium and integrin binding family member 2)
- CRYGC (crystallin gamma C)
- ZNF79 (zinc finger protein 79)
- ARL4C (ARF like GTPase 4C)
- ARHGAP28 (Rho GTPase activating protein 28)
- DAPK1 (death associated protein kinase 1)
- DNAH3 (dynein axonemal heavy chain 3)
- KIF18B (kinesin family member 18B)
- C5 (complement C5)
- GADD45A (growth arrest and DNA damage inducible alpha)
- ZNHIT6 (zinc finger HIT-type containing 6)
- TAF7L (TATA-box binding protein associated factor 7 like)
- DNASE1L3 (deoxyribonuclease 1L3)
- TEDC2 (tubulin epsilon and delta complex 2)
- CHMP6 (charged multivesicular body protein 6)
- DMAC2 (distal membrane arm assembly component 2)
- APBA1 (amyloid beta precursor protein binding family A member 1)
- ISOC1 (isochorismatase domain containing 1)
- DCTD (dCMP deaminase)
- CLEC16A (C-type lectin domain containing 16A)
- NFATC3 (nuclear factor of activated T cells 3)
- FBXO24 (F-box protein 24)
- GABBR1 (gamma-aminobutyric acid type B receptor subunit 1)
- CREG1 (cellular repressor of E1A stimulated genes 1)
- ZNF862 (zinc finger protein 862)
- CDKN2A (cyclin dependent kinase inhibitor 2A)
- CCND2 (cyclin D2)
- PRDX6 (peroxiredoxin 6)

Down-regulated or lower (123):
- MISP (mitotic spindle positioning)
- CDK5RAP3 (CDK5 regulatory subunit associated protein 3)
- ACTR2 (actin related protein 2)
- CRHR2 (corticotropin releasing hormone receptor 2)
- CACNA1I (calcium voltage-gated channel subunit alpha1 I)
- BMP4 (bone morphogenetic protein 4)
- EBP (EBP cholestenol delta-isomerase)
- CRYZ (crystallin zeta)
- CAMK2B (calcium/calmodulin dependent protein kinase II beta)
- DDX46 (DEAD-box helicase 46)
- UBE2L6 (ubiquitin conjugating enzyme E2 L6)
- CCDC93 (CCC complex scaffolding subunit CCDC93)
- AGER (advanced glycosylation end-product specific receptor)
- COX7C (cytochrome c oxidase subunit 7C)
- CSPG5 (chondroitin sulfate proteoglycan 5)
- BNC2 (basonuclin zinc finger protein 2)
- P3H2 (prolyl 3-hydroxylase 2)
- CRYBB1 (crystallin beta B1)
- CUL9 (cullin 9)
- CHL1 (cell adhesion molecule L1 like)
- NUDT2 (nudix hydrolase 2)
- FTSJ1 (FtsJ RNA 2'-O-methyltransferase 1)
- CASP1 (caspase 1)
- CYFIP2 (cytoplasmic FMR1 interacting protein 2)
- CHD3 (chromodomain helicase DNA binding protein 3)
- HBB (hemoglobin subunit beta)
- CNR1 (cannabinoid receptor 1)
- STAT5B (signal transducer and activator of transcription 5B)
- ATP6V0E2 (ATPase H+ transporting V0 subunit e2)
- ABCC6 (ATP binding cassette subfamily C member 6)
- PAN2 (poly(A) specific ribonuclease subunit PAN2)
- TMCO1 (transmembrane and coiled-coil domains 1)
- ARHGAP32 (Rho GTPase activating protein 32)
- AP2S1 (adaptor related protein complex 2 subunit sigma 1)
- GPR137 (G protein-coupled receptor 137)
- ELK4 (ETS transcription factor ELK4)
- ABCF2 (ATP binding cassette subfamily F member 2)
- ARID5B (AT-rich interaction domain 5B)
- USP14 (ubiquitin specific peptidase 14)
- OXA1L (OXA1L mitochondrial inner membrane insertase)
- EVA1B (eva-1 homolog B)
- FGA (fibrinogen alpha chain)
- PRDX6 (peroxiredoxin 6)
- JMJD6 (jumonji domain containing 6, arginine demethylase and lysine hydroxylase)
- SGF29 (SAGA complex associated factor 29)
- SH3BP5 (SH3 domain binding protein 5)
- PRKAR1B (protein kinase cAMP-dependent type I regulatory subunit beta)
- CRB1 (crumbs cell polarity complex component 1)
- DMAC2L (distal membrane arm assembly component 2 like)
- MNAT1 (MNAT1 component of CDK activating kinase)
- DSP (desmoplakin)
- CXCR1 (C-X-C motif chemokine receptor 1)
- HR44
- GGCX (gamma-glutamyl carboxylase)
- IL16 (interleukin 16)
- HUS1 (HUS1 checkpoint clamp component)
- GAPDH (glyceraldehyde-3-phosphate dehydrogenase)
- METRN (meteorin, glial cell differentiation regulator)
- COIL (coilin)
- DAXX (death domain associated protein)
- CCDC88A (coiled-coil and HOOK domain protein 88A)
- AASDHPPT (aminoadipate-semialdehyde dehydrogenase-phosphopantetheinyl transferase)
- AP3S2 (adaptor related protein complex 3 subunit sigma 2)
- DDX3X (DEAD-box helicase 3 X-linked)
- ADSL (adenylosuccinate lyase)
- FAM149B1 (family with sequence similarity 149 member B1)
- B3GALT1 (beta-1,3-galactosyltransferase 1)
- FHL1 (four and a half LIM domains 1)
- RNH1 (ribonuclease/angiogenin inhibitor 1)
- KCNA6 (potassium voltage-gated channel subfamily A member 6)
- ADAMTS8 (ADAM metallopeptidase with thrombospondin type 1 motif 8)
- KCTD5 (potassium channel tetramerization domain containing 5)
- CTNS (cystinosin, lysosomal cystine transporter)
- EP300 (EP300 lysine acetyltransferase)
- CCHCR1 (coiled-coil alpha-helical rod protein 1)
- CD6 (CD6 molecule)
- NOP56 (NOP56 ribonucleoprotein)
- HEG1 (heart development protein with EGF like domains 1)
- ATP2A3 (ATPase sarcoplasmic/endoplasmic reticulum Ca2+ transporting 3)
- CASP3 (caspase 3)
- COPE (coat protein complex I subunit epsilon)
- DUSP4 (dual specificity phosphatase 4)
- ACTN4 (actinin alpha 4)
- CETN2 (centrin 2)
- ARID4B (AT-rich interaction domain 4B)
- CCDC25 (coiled-coil domain containing 25)
- CASKIN2 (CASK interacting protein 2)
- L1CAM (L1 cell adhesion molecule)
- BBS7 (Bardet-Biedl syndrome 7)
- ALX3 (ALX homeobox 3)
- DUT (deoxyuridine triphosphatase)
- CLN3 (CLN3 lysosomal/endosomal transmembrane protein, battenin)
- BTG3 (BTG anti-proliferation factor 3)
- BAHCC1 (BAH domain and coiled-coil containing 1)
- CAMSAP1 (calmodulin regulated spectrin associated protein 1)
- ZNF232 (zinc finger protein 232)
- RFX5 (regulatory factor X5)
- FHL2 (four and a half LIM domains 2)
- APOA1 (apolipoprotein A1)
- ATP5MG (ATP synthase membrane subunit g)
- DNAH17 (dynein axonemal heavy chain 17)
- GABRR2 (gamma-aminobutyric acid type A receptor subunit rho2)
- MYO1F (myosin IF)
- CCL5 (C-C motif chemokine ligand 5)
- EIF1AX (eukaryotic translation initiation factor 1A X-linked)
- ARHGAP25 (Rho GTPase activating protein 25)
- JPT2 (Jupiter microtubule associated homolog 2)
- DNAJC6 (DnaJ heat shock protein family (Hsp40) member C6)
- OR7C1 (olfactory receptor family 7 subfamily C member 1)
- GJD2 (gap junction protein delta 2)
- DEGS1 (delta 4-desaturase, sphingolipid 1)
- H3C8 (H3 clustered histone 8)
- ARHGAP33 (Rho GTPase activating protein 33)
- ABCA5 (ATP binding cassette subfamily A member 5)
- FPGT (fucose-1-phosphate guanylyltransferase)
- PRR15L (proline rich 15 like)
- CISD1 (CDGSH iron sulfur domain 1)
- LPGAT1 (lysophosphatidylglycerol acyltransferase 1)
- SMNDC1 (survival motor neuron domain containing 1)
- DPYSL4 (dihydropyrimidinase like 4)
- KLF3-AS1 (KLF3 antisense RNA 1)
- CTRL (chymotrypsin like)
- HILPDA (hypoxia inducible lipid droplet associated)
